CPC001 HA1E 24H-mdm2 inhibitor-10.0
Homo sapiens, Enrichr library LINCS L1000 Chem Pert

Set type: genes differentially expressed after treatment with a drug or compound
Resource: https://clue.io/

Up-regulated or higher (54):
IGF1R, CALM1, PGM5, PCCB, ZXDB, MACF1, CFH, SYNGR3, ZNF468, MBNL1, MARS1, SNX11, PMAIP1, CEP104, ALOX5AP, B3GALT1, ITGA2B, DPM2, KRT5, FAM234B, GFUS, APOB, ADCYAP1, IL16, CHN2,
LOC440434, YME1L1, ZXDC, KLHDC8A, CDHR1, CDK17, ESR1, NR0B2, BRD3OS, ERLIN1, OSM, TGM1, ABCA1, AZU1, ZNF443, ITGB1BP1, NR0B1, ADRA1A, ARHGAP26, LAMA3, CEP97, CGGBP1, ZWINT, WASHC3, APOE,
BBS4, ARID4B, PAH, MAPRE3

Down-regulated or lower (88):
- ABCC6 (ATP binding cassette subfamily C member 6)
- ADSL (adenylosuccinate lyase)
- AKR1C1 (aldo-keto reductase family 1 member C1)
- AKR1C3 (aldo-keto reductase family 1 member C3)
- APC2 (APC regulator of Wnt signaling pathway 2)
- ARHGAP35 (Rho GTPase activating protein 35)
- ASMT (acetylserotonin O-methyltransferase)
- ATP6V1D (ATPase H+ transporting V1 subunit D)
- ATP6V1E1 (ATPase H+ transporting V1 subunit E1)
- B3GALT2 (beta-1,3-galactosyltransferase 2)
- BAZ2A (bromodomain adjacent to zinc finger domain 2A)
- BEX4 (brain expressed X-linked 4)
- BIN3 (bridging integrator 3)
- BIRC2 (baculoviral IAP repeat containing 2)
- BTNL2 (butyrophilin like 2)
- CACNG4 (calcium voltage-gated channel auxiliary subunit gamma 4)
- CACNG5 (calcium voltage-gated channel auxiliary subunit gamma 5)
- CCDC33 (coiled-coil domain containing 33)
- CCDC81 (coiled-coil domain containing 81)
- CCHCR1 (coiled-coil alpha-helical rod protein 1)
- CDC5L (cell division cycle 5 like)
- CEP135 (centrosomal protein 135)
- COL8A1 (collagen type VIII alpha 1 chain)
- COLQ (collagen like tail subunit of asymmetric acetylcholinesterase)
- COPZ2 (coat protein complex I subunit zeta 2)
- DCK (deoxycytidine kinase)
- DCPS (decapping enzyme, scavenger)
- DHRS2 (dehydrogenase/reductase 2)
- DICER1 (dicer 1, ribonuclease III)
- DPYD (dihydropyrimidine dehydrogenase)
- DRD1 (dopamine receptor D1)
- E2F4 (E2F transcription factor 4)
- EDA2R (ectodysplasin A2 receptor)
- EIF3H (eukaryotic translation initiation factor 3 subunit H)
- ERBB2 (erb-b2 receptor tyrosine kinase 2)
- EXOC7 (exocyst complex component 7)
- F11R (F11 receptor)
- FNDC4 (fibronectin type III domain containing 4)
- FUT6 (fucosyltransferase 6)
- GADD45B (growth arrest and DNA damage inducible beta)
- GHR (growth hormone receptor)
- GRN (granulin precursor)
- GTF2H3 (general transcription factor IIH subunit 3)
- GULP1 (GULP PTB domain containing engulfment adaptor 1)
- H2AX (H2A.X variant histone)
- HBS1L (HBS1 like translational GTPase)
- HNF4A (hepatocyte nuclear factor 4 alpha)
- HNRNPL (heterogeneous nuclear ribonucleoprotein L)
- HTR2C (5-hydroxytryptamine receptor 2C)
- HTR3A (5-hydroxytryptamine receptor 3A)
- KNL1 (kinetochore scaffold 1)
- MBD3 (methyl-CpG binding domain protein 3)
- NOP14-AS1 (NOP14 antisense RNA 1)
- NPEPL1 (aminopeptidase like 1)
- NRP1 (neuropilin 1)
- PKLR (pyruvate kinase L/R)
- PLXDC1 (plexin domain containing 1)
- PLXNA1 (plexin A1)
- PODXL (podocalyxin like)
- PPP1R14B (protein phosphatase 1 regulatory inhibitor subunit 14B)
- PRX (periaxin)
- PRY (PTPN13 like Y-linked)
- PSMC6 (proteasome 26S subunit, ATPase 6)
- PTK2B (protein tyrosine kinase 2 beta)
- RADX (RPA1 related single stranded DNA binding protein, X-linked)
- REEP4 (receptor accessory protein 4)
- RFPL2 (ret finger protein like 2)
- RNASEH2A (ribonuclease H2 subunit A)
- RPA1 (replication protein A1)
- RPL18 (ribosomal protein L18)
- RREB1 (ras responsive element binding protein 1)
- SERPINB13 (serpin family B member 13)
- SIKE1 (suppressor of IKBKE 1)
- SLC22A1 (solute carrier family 22 member 1)
- SLC29A1 (solute carrier family 29 member 1 (Augustine blood group))
- SLC30A10 (solute carrier family 30 member 10)
- SLC38A6 (solute carrier family 38 member 6)
- SLC3A2 (solute carrier family 3 member 2)
- SOX11 (SRY-box transcription factor 11)
- SPINK2 (serine peptidase inhibitor Kazal type 2)
- SSTR3 (somatostatin receptor 3)
- STAMBP (STAM binding protein)
- STIMATE (STIM activating enhancer)
- TCP11L1 (t-complex 11 like 1)
- TIPARP (TCDD inducible poly(ADP-ribose) polymerase)
- WIPI1 (WD repeat domain, phosphoinositide interacting 1)
- WNT7A (Wnt family member 7A)
- XBP1 (X-box binding protein 1)
